Organism: Homo sapiens
Source: Harmonizome dataset Tahoe Therapeutics Tahoe 100M Perturbation Atlas
Set type: drug perturbation
Association: gene-drug perturbation associations by differential expression of gene following drug perturbation
Measurement: gene expression by RNA-seq

Increased expression (100):
- TENM3 (teneurin transmembrane protein 3)
- STAT1 (signal transducer and activator of transcription 1)
- ADGRG6 (adhesion G protein-coupled receptor G6)
- ZNF608 (zinc finger protein 608)
- BCAS3 (BCAS3 microtubule associated cell migration factor)
- COL5A2 (collagen type V alpha 2 chain)
- EXT1 (exostosin glycosyltransferase 1)
- NR4A3 (nuclear receptor subfamily 4 group A member 3)
- FER (FER tyrosine kinase)
- ATP11A (ATPase phospholipid transporting 11A)
- VCL (vinculin)
- MLIP (muscular LMNA interacting protein)
- TTC28 (tetratricopeptide repeat domain 28)
- JMJD1C (jumonji domain containing 1C)
- SBF2 (SET binding factor 2)
- SMYD3 (SET and MYND domain containing 3)
- CDH18 (cadherin 18)
- SYNCRIP (synaptotagmin binding cytoplasmic RNA interacting protein)
- USP9X (ubiquitin specific peptidase 9 X-linked)
- HELZ (helicase with zinc finger)
- TOX (thymocyte selection associated high mobility group box)
- DST (dystonin)
- SOX4 (SRY-box transcription factor 4)
- PDE4D (phosphodiesterase 4D)
- HDAC8 (histone deacetylase 8)
- EIF2AK2 (eukaryotic translation initiation factor 2 alpha kinase 2)
- NR5A2 (nuclear receptor subfamily 5 group A member 2)
- COL11A1 (collagen type XI alpha 1 chain)
- HSP90B1 (heat shock protein 90 beta family member 1)
- MKI67 (marker of proliferation Ki-67)
- WDPCP (WD repeat containing planar cell polarity effector)
- HNRNPA1 (heterogeneous nuclear ribonucleoprotein A1)
- ANKRD12 (ankyrin repeat domain 12)
- TANC2 (tetratricopeptide repeat, ankyrin repeat and coiled-coil containing 2)
- KIF1B (kinesin family member 1B)
- AUTS2 (activator of transcription and developmental regulator AUTS2)
- ANKS1B (ankyrin repeat and sterile alpha motif domain containing 1B)
- KHDRBS1 (KH RNA binding domain containing, signal transduction associated 1)
- PHF3 (PHD finger protein 3)
- CEP192 (centrosomal protein 192)
- NALF1 (NALCN channel auxiliary factor 1)
- ASH1L (ASH1 like histone lysine methyltransferase)
- PLEKHB2 (pleckstrin homology domain containing B2)
- KTN1 (kinectin 1)
- STAT3 (signal transducer and activator of transcription 3)
- DOCK3 (dedicator of cytokinesis 3)
- RBFOX2 (RNA binding fox-1 homolog 2)
- PARD3 (par-3 family cell polarity regulator)
- KMT2C (lysine methyltransferase 2C)
- UBR4 (ubiquitin protein ligase E3 component n-recognin 4)
- CADM2 (cell adhesion molecule 2)
- SHROOM3 (shroom family member 3)
- GBE1 (1,4-alpha-glucan branching enzyme 1)
- ZBTB20 (zinc finger and BTB domain containing 20)
- ERBB4 (erb-b2 receptor tyrosine kinase 4)
- EGLN1 (egl-9 family hypoxia inducible factor 1)
- GRID2 (glutamate ionotropic receptor delta type subunit 2)
- ANKRD11 (ankyrin repeat domain 11)
- SRSF4 (serine and arginine rich splicing factor 4)
- ELF2 (E74 like ETS transcription factor 2)
- ZC3H12B (zinc finger CCCH-type containing 12B)
- ARHGEF12 (Rho guanine nucleotide exchange factor 12)
- EXOC6B (exocyst complex component 6B)
- VMP1 (vacuole membrane protein 1)
- PRRC2A (proline rich coiled-coil 2A)
- RIGI (RNA sensor RIG-I)
- EEF2 (eukaryotic translation elongation factor 2)
- WDFY3 (WD repeat and FYVE domain containing 3)
- PRRC2B (proline rich coiled-coil 2B)
- SEMA3D (semaphorin 3D)
- BRD4 (bromodomain containing 4)
- ASCC3 (activating signal cointegrator 1 complex subunit 3)
- BBX (BBX high mobility group box domain containing)
- ARFGEF3 (ARFGEF family member 3)
- TNPO3 (transportin 3)
- HERC4 (HECT and RLD domain containing E3 ubiquitin protein ligase 4)
- ACBD6 (acyl-CoA binding domain containing 6)
- ITGB1 (integrin subunit beta 1)
- VPS13A (vacuolar protein sorting 13 homolog A)
- RSRP1 (arginine and serine rich protein 1)
- USP34 (ubiquitin specific peptidase 34)
- HIP1 (huntingtin interacting protein 1)
- ARHGAP5 (Rho GTPase activating protein 5)
- SEPTIN10 (septin 10)
- ZSWIM5 (zinc finger SWIM-type containing 5)
- MNAT1 (MNAT1 component of CDK activating kinase)
- MACF1 (microtubule actin crosslinking factor 1)
- NFIB (nuclear factor I B)
- CTNNA2 (catenin alpha 2)
- MAP1B (microtubule associated protein 1B)
- BRAF (B-Raf proto-oncogene, serine/threonine kinase)
- GNB1 (G protein subunit beta 1)
- EPC1 (enhancer of polycomb 1)
- QKI (QKI, KH domain containing RNA binding)
- MAP3K2 (mitogen-activated protein kinase kinase kinase 2)
- FMNL2 (formin like 2)
- MAP3K14 (mitogen-activated protein kinase kinase kinase 14)
- KIAA1958 (KIAA1958)
- CNOT1 (CCR4-NOT transcription complex subunit 1)
- STRBP (spermatid perinuclear RNA binding protein)

Decreased expression (100):
PTMA GAPDH SCD RPS12 TMSB10 HSPD1 HSP90AB1 RPL23 RPL7 RPL12 RPS3 SLF1 RPL35A RPS17 RPL34 PGAP1 MYL12A PRKDC PYGL FTL FN1 RPL9 RPS25 PABPC1 TTC17
SCAF11 IGF2BP2 ALDH7A1 LDHB NKD1 WDR45B RPL35 SLC25A3 RPS13 PIP4K2A NUDC ACTG1 DCBLD2 ANP32B AFG2A OSBPL10 SERBP1 ANKRD17 HMGA2 HSPA9 RPL17-C18orf32 KDM5B RPS28 PALS2 TUBB
RPL11 ANAPC5 RPLP0 RAB6A RPL7A RPS29 PKM LRRFIP1 PFKFB4 ACTR2 EXOC4 SOD1 PA2G4 RPS11 NOLC1 LRPPRC CCDC88A RPS14 RUNX1 MTAP RPL32 PDCD10 SUPT16H ZNF160 SLC7A1
PRP4K RPL18 EMP1 EIF3E AKAP12 ATRN CCT4 NCAPD3 HSPA5 NELFCD FAU ZFP36L1 FNBP1 GPC6 RPL37 RSL1D1 ARPC2 EIF4A3 SLC16A1 YBX3 WRN RPL13A CSTB H1-0 PFN1

Set: Betamethasone dipropionate_C-33 A
Betamethasone dipropionate perturbation in C-33 A cell line (Tahoe Therapeutics)
